# LY-294002-4440

Organism: Homo sapiens
Source: Harmonizome dataset CMAP Signatures of Differentially Expressed Genes for Small Molecules
Set type: small molecule perturbation
Association: gene-small molecule associations by differential expression of gene following small molecule perturbation
Measurement: gene expression by microarray

Increased expression (100):
- ACVR1B (activin A receptor type 1B)
- AHSP (alpha hemoglobin stabilizing protein)
- ALDOB (aldolase, fructose-bisphosphate B)
- AQP4 (aquaporin 4)
- ARHGEF17 (Rho guanine nucleotide exchange factor 17)
- ATP2A1 (ATPase sarcoplasmic/endoplasmic reticulum Ca2+ transporting 1)
- ATP9A (ATPase phospholipid transporting 9A)
- CA1 (carbonic anhydrase 1)
- CD22 (CD22 molecule)
- CD53 (CD53 molecule)
- CDK20 (cyclin dependent kinase 20)
- CDO1 (cysteine dioxygenase type 1)
- CEACAM1 (CEA cell adhesion molecule 1)
- CEACAM7 (CEA cell adhesion molecule 7)
- CEP162 (centrosomal protein 162)
- CHI3L2 (chitinase 3 like 2)
- CHRDL1 (chordin like 1)
- CILP (cartilage intermediate layer protein)
- CNIH3 (cornichon family AMPA receptor auxiliary protein 3)
- CNR2 (cannabinoid receptor 2)
- CRISP1 (cysteine rich secretory protein 1)
- CRP (C-reactive protein)
- CRTAM (cytotoxic and regulatory T cell molecule)
- CSF2RB (colony stimulating factor 2 receptor subunit beta)
- CSHL1 (chorionic somatomammotropin hormone like 1)
- DIAPH2-AS1 (DIAPH2 antisense RNA 1)
- DOCK10 (dedicator of cytokinesis 10)
- DSG3 (desmoglein 3)
- ELAVL3 (ELAV like RNA binding protein 3)
- EXOSC1 (exosome component 1)
- FBXW10B (F-box and WD repeat domain containing 10B)
- FGB (fibrinogen beta chain)
- FYB1 (FYN binding protein 1)
- GATA4 (GATA binding protein 4)
- GCGR (glucagon receptor)
- GNAT2 (G protein subunit alpha transducin 2)
- GP1BB (glycoprotein Ib platelet subunit beta)
- GPR75 (G protein-coupled receptor 75)
- H1-6 (H1.6 linker histone, cluster member)
- HOXB7 (homeobox B7)
- HPX (hemopexin)
- HTR1A (5-hydroxytryptamine receptor 1A)
- HTR4 (5-hydroxytryptamine receptor 4)
- HUWE1 (HECT, UBA and WWE domain containing E3 ubiquitin protein ligase 1)
- IRF4 (interferon regulatory factor 4)
- ITIH4 (inter-alpha-trypsin inhibitor heavy chain 4)
- KCNF1 (potassium voltage-gated channel modifier subfamily F member 1)
- KCNH2 (potassium voltage-gated channel subfamily H member 2)
- KLF13 (KLF transcription factor 13)
- KLHL23 (kelch like family member 23)
- KLK3 (kallikrein related peptidase 3)
- LENEP (lens epithelial protein)
- LIMS2 (LIM zinc finger domain containing 2)
- MCF2L (MCF.2 cell line derived transforming sequence like)
- MED25 (mediator complex subunit 25)
- MIER2 (MIER family member 2)
- MLANA (melan-A)
- MLXIPL (MLX interacting protein like)
- MUC2 (mucin 2, oligomeric mucus/gel-forming)
- N4BP2L1 (NEDD4 binding protein 2 like 1)
- NDUFAF5 (NADH:ubiquinone oxidoreductase complex assembly factor 5)
- NDUFB7 (NADH:ubiquinone oxidoreductase subunit B7)
- NEUROD6 (neuronal differentiation 6)
- NPTX1 (neuronal pentraxin 1)
- NR6A1 (nuclear receptor subfamily 6 group A member 1)
- OBSL1 (obscurin like cytoskeletal adaptor 1)
- OCA2 (OCA2 melanosomal transmembrane protein)
- PDCD6 (programmed cell death 6)
- PDE8B (phosphodiesterase 8B)
- PDLIM3 (PDZ and LIM domain 3)
- PDPN (podoplanin)
- PEX3 (peroxisomal biogenesis factor 3)
- PIP5K1A (phosphatidylinositol-4-phosphate 5-kinase type 1 alpha)
- PODNL1 (podocan like 1)
- PPP1R1A (protein phosphatase 1 regulatory inhibitor subunit 1A)
- PRKCA (protein kinase C alpha)
- PRPH2 (peripherin 2)
- PTGIS (prostaglandin I2 synthase)
- PTPRN2 (protein tyrosine phosphatase receptor type N2)
- RETREG1 (reticulophagy regulator 1)
- RUNX1 (RUNX family transcription factor 1)
- SCUBE3 (signal peptide, CUB domain and EGF like domain containing 3)
- SLC16A5 (solute carrier family 16 member 5)
- SLC17A6 (solute carrier family 17 member 6)
- SLC2A11 (solute carrier family 2 member 11)
- SORBS1 (sorbin and SH3 domain containing 1)
- SPINK4 (serine peptidase inhibitor Kazal type 4)
- TAOK2 (TAO kinase 2)
- TBX21 (T-box transcription factor 21)
- TENM1 (teneurin transmembrane protein 1)
- TGM4 (transglutaminase 4)
- TMPRSS15 (transmembrane serine protease 15)
- TNFAIP2 (TNF alpha induced protein 2)
- TNFRSF9 (TNF receptor superfamily member 9)
- TRMT1 (tRNA methyltransferase 1)
- TSC22D4 (TSC22 domain family member 4)
- WDR1 (WD repeat domain 1)
- ZIC3 (Zic family zinc finger 3)
- ZNF362 (zinc finger protein 362)
- ZNF384 (zinc finger protein 384)

Decreased expression (98):
- ZBTB6 (zinc finger and BTB domain containing 6)
- NID2 (nidogen 2)
- SAMSN1 (SAM domain, SH3 domain and nuclear localization signals 1)
- CCNO (cyclin O)
- APH1B (aph-1B gamma-secretase subunit)
- IL33 (interleukin 33)
- B4GALNT1 (beta-1,4-N-acetyl-galactosaminyltransferase 1)
- UAP1L1 (UDP-N-acetylglucosamine pyrophosphorylase 1 like 1)
- TM7SF2 (transmembrane 7 superfamily member 2)
- IFI6 (interferon alpha inducible protein 6)
- CATSPERZ (catsper channel auxiliary subunit zeta)
- ZNF862 (zinc finger protein 862)
- DDX31 (DEAD-box helicase 31)
- NFKBIL1 (NFKB inhibitor like 1)
- HSPA4L (heat shock protein family A (Hsp70) member 4 like)
- KLHL12 (kelch like family member 12)
- CLCN5 (Cl-/H+ antiporter 5)
- TBL1XR1 (TBL1X/Y related 1)
- C1RL (complement C1r subcomponent like)
- BCL11B (BCL11 transcription factor B)
- IL11RA (interleukin 11 receptor subunit alpha)
- ST6GALNAC2 (ST6 N-acetylgalactosaminide alpha-2,6-sialyltransferase 2)
- GNA14 (G protein subunit alpha 14)
- MMP1 (matrix metallopeptidase 1)
- BAG4 (BAG cochaperone 4)
- SLC3A1 (solute carrier family 3 member 1)
- UNC119 (unc-119 lipid binding chaperone)
- MAP9 (microtubule associated protein 9)
- BAHCC1 (BAH domain and coiled-coil containing 1)
- LOC100127972
- H4C3 (H4 clustered histone 3)
- CLDN14 (claudin 14)
- IL12A (interleukin 12A)
- PMCH (pro-melanin concentrating hormone)
- HROB (homologous recombination factor with OB-fold)
- FSD1 (fibronectin type III and SPRY domain containing 1)
- PLCB3 (phospholipase C beta 3)
- XPNPEP3 (X-prolyl aminopeptidase 3)
- MOCS3 (molybdenum cofactor synthesis 3)
- AFF4 (ALF transcription elongation factor 4)
- ANKRD36 (ankyrin repeat domain 36)
- ZNF711 (ZFX family zinc finger ZNF711)
- CWF19L1 (CWF19 like cell cycle control factor 1)
- SPATA2L (spermatogenesis associated 2 like)
- SKI (SKI proto-oncogene)
- TTC23 (tetratricopeptide repeat domain 23)
- FPGS (folylpolyglutamate synthase)
- HYAL3 (hyaluronidase 3)
- STK4 (serine/threonine kinase 4)
- SLC46A3 (solute carrier family 46 member 3)
- LMCD1 (LIM and cysteine rich domains 1)
- FRS2 (fibroblast growth factor receptor substrate 2)
- ARSJ (arylsulfatase family member J)
- SULT2B1 (sulfotransferase family 2B member 1)
- NCF2 (neutrophil cytosolic factor 2)
- TRPS1 (transcriptional repressor GATA binding 1)
- NCALD (neurocalcin delta)
- CRY2 (cryptochrome circadian regulator 2)
- GLS2 (glutaminase 2)
- DBF4B (DBF4B-CDC7 kinase regulatory subunit)
- H2AC13 (H2A clustered histone 13)
- ZC2HC1C (zinc finger C2HC-type containing 1C)
- LRRC61 (leucine rich repeat containing 61)
- BEX1 (brain expressed X-linked 1)
- FBXO31 (F-box protein 31)
- H2AC17 (H2A clustered histone 17)
- SLC68A1 (solute carrier family 68 member 1)
- PLAC8 (placenta associated 8)
- RFTN1 (raftlin, lipid raft linker 1)
- KCNMB4 (potassium calcium-activated channel subfamily M regulatory beta subunit 4)
- MGAT4A (alpha-1,3-mannosyl-glycoprotein 4-beta-N-acetylglucosaminyltransferase A)
- NOL12 (nucleolar protein 12)
- SCEL (sciellin)
- ACBD4 (acyl-CoA binding domain containing 4)
- SH2D2A (SH2 domain containing 2A)
- MT1M (metallothionein 1M)
- MGMT (O-6-methylguanine-DNA methyltransferase)
- CLN6 (CLN6 transmembrane ER protein)
- KIRREL1 (kirre like nephrin family adhesion molecule 1)
- INCENP (inner centromere protein)
- SLC37A1 (solute carrier family 37 member 1)
- BATF3 (basic leucine zipper ATF-like transcription factor 3)
- NT5M (5',3'-nucleotidase, mitochondrial)
- MGC12488
- PAX9 (paired box 9)
- TOMM22 (translocase of outer mitochondrial membrane 22)
- CPEB1 (cytoplasmic polyadenylation element binding protein 1)
- SLC9A8 (solute carrier family 9 member A8)
- CHM (CHM Rab escort protein)
- RAB33B (RAB33B, member RAS oncogene family)
- MMP13 (matrix metallopeptidase 13)
- TMC7 (transmembrane channel like 7)
- CXCL2 (C-X-C motif chemokine ligand 2)
- HOXA4 (homeobox A4)
- ADGRB2 (adhesion G protein-coupled receptor B2)
- OVGP1 (oviductal glycoprotein 1)
- ZNF141 (zinc finger protein 141)
- C1S (complement C1s)
